Gene list: L3MBTL2
Organism: Homo sapiens
Source: Harmonizome dataset CM4AI KOLF21J CRISPRi Gene Perturbation Atlas
Set type: gene perturbation
Association: gene-gene perturbation associations by differential expression of gene A following perturbation of gene B
Measurement: gene expression by RNA-seq
l(3)mbt-like 2 (Drosophila).  (NCBI Entrez Gene Database, 83746)

Increased expression (347):
CDX2, CHRD, FAM81B, SOST, TWIST1, CCR6, DSPP, AGT, HPR, ADAMTS18, R3HDML, CD38, TMEM52B, PRSS21, BTBD19, LOC107986837, NXPE1, ETV7, GYS2, LDHC, ACY3, SPACA1, SPACA4, TNFRSF14, MYL4,
MAS1, OR6J1, ANKRD30A, ICAM5, PGM5, CELA2A, MTMR11, TGM4, CAPN8, TMPRSS13, NNMT, PTPN7, CCDC166, LRRC31, DMRTC2, DMRTC1, SLC38A11, ANGPTL6, OR8D4, MSX1, ASCL2, AOC1, ZNF575, BHLHA9, ZAN,
GPR179, WT1, INSRR, ATP2B3, ANGPTL3, SYTL4, UGT1A8, SCN2B, UCP1, KCNJ9, PAX8, GPR55, MS4A4A, OLIG2, XCL1, NFAM1, CARD18, GPR21, PECAM1, GJB1, CCL5, ZNF467, FGL1, SOX10, SERPINE1,
OR2B6, CELF3, UPB1, IL5RA, OR10A2, LRRC14B, GNLY, SLC46A2, HCRTR2, SLC6A4, PDE6A, ALB, MEIKIN, CD6, TBX22, GMNC, OR2A5, GNRH2, BRICD5, KRT72, SLC35D3, FAM216B, CPB2, CPB1, BRINP3,
BIRC3, CXCL2, EQTN, NCKAP1L, CACNG1, OR1L8, LCN12, RGPD3, SLC28A2, CD69, CRX, BFSP2, OPRM1, CWH43, CFAP299, UTS2R, PTPN20, EZHIP, CTXN2, SPAAR, TG, TF, RAMACL, LOC124906010, ANKRD55,
MAJIN, OXT, HAVCR1, TPSB2, PROP1, SPINK9, ST6GALNAC1, MAB21L1, PCDHGA4, PLAAT4, OR2F1, G6PC1, TEKT5, TENT5D, C8orf90, DUT-AS1, FAM135B, ARHGAP40, OR1R1, ADAM18, SPATA31G1, CXorf58, SMPD1, TEX26, SRD5A2,
GOLGA8M, RIIAD1, OR52N5, ESPNL, CAPSL, PDCD1LG2, LYZ, TMEM31, CA5A, PGR, SPATA31H1, CTRB1, LYPD5, QRFP, TEKTL1, NYX, C1orf105, DMRTB1, NGB, PTGDR, DBX2, LGSN, SOAT2, LTB, ARL14EPL,
PRSS54, ANKRD62, SERPIND1, DYNLRB2, CPO, TBX10, LRRC71, SHC4, NUTM2F, KCNH2, ANKRD2, ZBED6, CYP2W1, OR14A16, COL22A1, VCX3B, AQP10, USP17L2, SLITRK2, DDX4, SP100, C17orf107, KCND3, CPSF4L, RBMXL2,
SLC2A9, FMO3, TBC1D10C, RTBDN, ELOVL3, EFCAB3, CD300LF, BTNL3, ADRB1, CALHM3, GC, MAGIX, TMCC1, KRT3, SLC6A17, ARMCX5-GPRASP2, A3GALT2, CCL27, KCNK7, DOK2, SNRPA, GTF2A1, BRCA1, PIEZO2, GDPGP1,
CGAS, TMEM229A, GLUD2, SUDS3, CLN8, SPAG9, SAR1A, CASS4, PLPP2, HDAC5, ZNF609, SNTG2, COCH, SETD6, RIMOC1, NPIPA1, GEMIN5, ARHGAP29, ZNF773, HS3ST4, PCF11, BCR, DEF8, HLTF, AMH,
ADPRHL1, PRKG1, ARHGAP28, TDRD10, HDAC2, SLC5A11, PPP6R1, ERCC5, WNT9B, BANF1, ZBTB7B, RAD1, DEGS1, SCLT1, SPATC1L, DPYS, GPR137B, SPART, HERC5, KY, SCNN1B, ANKRD63, PPP1R17, TRIM44, NOL12,
RAB11FIP5, MED7, MLF1, DDX25, CHTF8, PRSS36, CNNM2, ACTL6A, PTTG1IP, CAND1, ZNF430, AP3B1, SF3A2, TUT7, GP1BA, ZNF75D, HNRNPUL2, SMARCC1, PGAP4, HOMER2, PUS7L, ANAPC4, ARHGEF39, TMEM80, HMGN3,
TTN, C1QTNF12, RUMY3, CHRNA9, PVALEF, PRB3, FGF22, GRM2, SLC30A8, SHANK2, GAGE10, ACOT2, SKIC2, GRIP1, SPINK8, CSTPP1, CIBAR1, RPL39L, TUSC1, ZNF358, CALHM6, TSC22D4, ID1, TULP3, ZFR2,
GOLM2, SYNJ1, MKS1, COL9A2, KIF22, GCLC, FZD7, ATG13, ZBTB14, C1orf54, ANTKMT, MOB1B, UBE2D1, PIWIL2, SNED1, ATAD2, HGS, PROSER2, SHE, ERGIC1, NFE2L3, BAG3

Decreased expression (140):
ADGB, FAM209B, OVOL1, CBX8, CCR3, RUNX3, GGACT, NOX1, PPP4C, DPF3, CARD14, TNFRSF6B, OR2A42, PEAR1, ADIRF, ZNF404, POTEI, TMEM184A, C1orf87, KLK6, ITPRID1, H2BC12, SMIM35, APOBEC3G, C20orf204,
CEND1, XKR3, DUSP13B, REP15, SLC25A5, ATF7IP, BST1, IQUB, H2AX, CLDN3, BST2, GMNN, PFKM, ETFBKMT, MMP26, MTMR14, MYLIP, SCLY, VPS13D, LRRC17, STK4, SETD1A, MSH5, IL11RA, C1orf53,
ADRA2A, ZNF32, SNRPG, PLCD1, MDH2, GALNT2, MYO3B, VDR, PRKG2, GSTCD, CHODL, LINC02798, SRRM5, CNOT11, ASXL2, LDHB, DOLK, FCHSD2, DESI1, KCTD11, LRRC37A2, FAM91A1, RP2, PTGDS, FDPS,
NIPAL3, HSPE1, SLC35B1, LAMTOR3, TXLNA, SYT1, IFT20, RHOH, EPRS1, HS6ST1, BOLA2B, CCT4, RBFOX3, HSD17B3, RAB40A, SYTL5, CDKL4, INSYN2B, ABCC2, TMEM168, TMTC1, BRD3, RARG, SGIP1, BCAT2,
ZNF90, CCDC9, NUDT11, SHC3, SMU1, SPDYE1, CD82, HDAC10, AKAP6, TUNAR, BCL11A, ATP5MC2, STMN1, HAUS6, IRF2, DERL2, MSANTD4, H2AC6, ZNF234, NDST2, TICAM2, MUC12, RSRC1, ABCB6, SAP18,
MAOB, BET1, LAGE3, C1orf94, DLG5, CALM1, L3MBTL2, DHX36, ATAD3C, CDHR2, EPC2, TRMT1, QTRT1, STC2, SERINC3
